Gene list: Berbamine (dihydrochloride)_BT-474
Species: Homo sapiens
Database: Harmonizome dataset Tahoe Therapeutics Tahoe 100M Perturbation Atlas
Description: Berbamine (dihydrochloride) perturbation in BT-474 cell line (Tahoe Therapeutics)
Set type: drug perturbation
Association: gene-drug perturbation associations by differential expression of gene following drug perturbation
Measurement: gene expression by RNA-seq

Increased expression (100):
- ZMYND8 (zinc finger MYND-type containing 8)
- CEP250 (centrosomal protein 250)
- NDRG1 (N-myc downstream regulated 1)
- PLEC (plectin)
- GRB10 (growth factor receptor bound protein 10)
- HSP90AB1 (heat shock protein 90 alpha family class B member 1)
- LOC112694756 (uncharaterized LOC112694756)
- CLTC (clathrin heavy chain)
- ITGA3 (integrin subunit alpha 3)
- LRRFIP1 (LRR binding FLII interacting protein 1)
- GPRC5A (G protein-coupled receptor class C group 5 member A)
- CCNY (cyclin Y)
- DTNA (dystrobrevin alpha)
- TMEM165 (transmembrane protein 165)
- FXR1 (FMR1 autosomal homolog 1)
- CEMIP (cell migration inducing hyaluronidase 1)
- GNPDA1 (glucosamine-6-phosphate deaminase 1)
- MYH9 (myosin heavy chain 9)
- ERO1A (endoplasmic reticulum oxidoreductase 1 alpha)
- FASN (fatty acid synthase)
- NCOA3 (nuclear receptor coactivator 3)
- LIMCH1 (LIM and calponin homology domains 1)
- ITPR1 (inositol 1,4,5-trisphosphate receptor type 1)
- LARGE1 (LARGE xylosyl- and glucuronyltransferase 1)
- FAM13A (family with sequence similarity 13 member A)
- TMEM123 (transmembrane protein 123)
- MYO10 (myosin X)
- SMG1 (SMG1 nonsense mediated mRNA decay associated PI3K related kinase)
- PTPRN2 (protein tyrosine phosphatase receptor type N2)
- CLMN (calmin)
- PRRC2B (proline rich coiled-coil 2B)
- SRCIN1 (SRC kinase signaling inhibitor 1)
- PLEKHG4B (pleckstrin homology and RhoGEF domain containing G4B)
- EEF2 (eukaryotic translation elongation factor 2)
- P4HA1 (prolyl 4-hydroxylase subunit alpha 1)
- EIF4H (eukaryotic translation initiation factor 4H)
- SET (SET nuclear proto-oncogene)
- MUC6 (mucin 6, oligomeric mucus/gel-forming (gene/pseudogene))
- ZNF292 (zinc finger protein 292)
- KRT7 (keratin 7)
- SLC22A23 (solute carrier family 22 member 23)
- GALNT18 (polypeptide N-acetylgalactosaminyltransferase 18)
- TPD52 (tumor protein D52)
- FLNA (filamin A)
- NIBAN2 (niban apoptosis regulator 2)
- YEATS2 (YEATS domain containing 2)
- MYOF (myoferlin)
- EIF2AK2 (eukaryotic translation initiation factor 2 alpha kinase 2)
- EGFR (epidermal growth factor receptor)
- VIPR2 (vasoactive intestinal peptide receptor 2)
- PRELID2 (PRELI domain containing 2)
- TPM3 (tropomyosin 3)
- DENND5A (DENN domain containing 5A)
- TNFAIP2 (TNF alpha induced protein 2)
- KLF7 (KLF transcription factor 7)
- AHDC1 (AT-hook DNA binding motif containing 1)
- GBE1 (1,4-alpha-glucan branching enzyme 1)
- IGFBP5 (insulin like growth factor binding protein 5)
- HELZ (helicase with zinc finger)
- FAM219A (family with sequence similarity 219 member A)
- ANKRD36C (ankyrin repeat domain 36C)
- BNIP3L (BCL2 interacting protein 3 like)
- LASP1 (LIM and SH3 protein 1)
- PCBP2 (poly(rC) binding protein 2)
- RCOR1 (REST corepressor 1)
- HNRNPC (heterogeneous nuclear ribonucleoprotein C)
- GOLPH3 (golgi phosphoprotein 3)
- NCOR2 (nuclear receptor corepressor 2)
- DENND1A (DENN domain containing 1A)
- USO1 (USO1 vesicle transport factor)
- PDIA5 (protein disulfide isomerase family A member 5)
- ACACA (acetyl-CoA carboxylase alpha)
- PIAS2 (protein inhibitor of activated STAT 2)
- FLNB (filamin B)
- LRRC59 (leucine rich repeat containing 59)
- RNASE12 (ribonuclease A family member 12 (inactive))
- PACS1 (phosphofurin acidic cluster sorting protein 1)
- RPL3 (ribosomal protein L3)
- PTPRJ (protein tyrosine phosphatase receptor type J)
- ORMDL3 (ORMDL sphingolipid biosynthesis regulator 3)
- FOXO3 (forkhead box O3)
- ARHGEF10 (Rho guanine nucleotide exchange factor 10)
- COBL (cordon-bleu WH2 repeat protein)
- AHCTF1 (AT-hook containing transcription factor 1)
- SEC16A (SEC16 homolog A, endoplasmic reticulum export factor)
- ST8SIA6 (ST8 alpha-N-acetyl-neuraminide alpha-2,8-sialyltransferase 6)
- MACROD1 (mono-ADP ribosylhydrolase 1)
- SREBF2 (sterol regulatory element binding transcription factor 2)
- UBA6 (ubiquitin like modifier activating enzyme 6)
- DSTN (destrin, actin depolymerizing factor)
- UNC13B (unc-13 homolog B)
- RTN3 (reticulon 3)
- SHB (SH2 domain containing adaptor protein B)
- DSPP (dentin sialophosphoprotein)
- VAPB (VAMP associated protein B and C)
- ACTG1 (actin gamma 1)
- DNAJB6 (DnaJ heat shock protein family (Hsp40) member B6)
- NDEL1 (nudE neurodevelopment protein 1 like 1)
- DGKD (diacylglycerol kinase delta)
- HELZ2 (helicase with zinc finger 2)

Decreased expression (100):
RPL23, RPL19, MT2A, YWHAB, HSP90AA1, GAPDH, FTH1, TMSB10, S100A8, HSPA5, TPT1, PTMA, RNF19A, EXT1, S100A9, ERBB2, SCD, SERPINB4, TC2N, SLC38A1, SERPINA3, B2M, RPS19, CALM2, HSP90B1,
RPL12, ALCAM, TXNRD1, S100A7, RPLP1, SERPINB3, ELF3, MYL12B, CALM1, CCNI, CTNND1, ASPH, CDK12, PIK3R3, RPS29, ARL6IP1, HIF1A, DNAH14, TAX1BP1, KAZN, PHLDB2, MYL12A, UQCRB, NUCKS1, MIEN1,
OSMR, SDC4, CD55, PFDN4, VAV3, NRIP1, ARFGEF2, ZNF217, LOC102724023, EIF5B, SGMS1, RAB7A, ELL2, PAWR, TRMT112, AREG, DUSP16, ACSL3, RPL8, PTPRK, ITFG1, RPL35A, GSK3B, SPRED2, CCNL1,
TRPS1, NAMPT, RPLP0, HMGCS1, RPL31, FTL, ATP2B1, PLCB1, NCOA7, RPS24, GNAS, RPS6, ARID5B, NRCAM, YPEL2, RPL5, RPL35, SMYD3, RPS13, WWOX, IER3, RPS8, LGALS12, ATRX, KLF6
